Organism: Rattus norvegicus
Source: Enrichr library Drug Perturbations from GEO
Set type: genes differentially expressed after treatment with a drug or compound
Resource: http://www.ncbi.nlm.nih.gov/geo/

Up-regulated or higher (230):
Casp3, Lypla1, Rpl9, Lrrc58, Phyh, Hmgcs2, Rbbp7, Sgk1, Mylk, Cyfip1, Plac8, Atl2, Tff3, HBA1, Dnase1, Magt1, Tm9sf2, Ogdh, Fabp1, mt-Nd1, RT1-A3, Mme, Eif3e, Cdc50a, P4hb,
Itm2b, Rsrp1, Coxfa4, Rpl3, Ndufb4, Eif4g2, Slc25a5, Eef1a1, Fau, Cdr2, Pnp, Selenop, Naca, Cib1, Nudt5, Serbp1, Scn7a, Hnrnpk, Fabp2, Tm4sf4, S100g, Postn, Slc27a4, Fermt2, Scpep1,
Tmem59, Prap1, Nedd4, Rps3a, Apoa4, Cyp3a9, RT1-T24-4, Ptms, Dohh, Mocs2, Ap3m1, Etfa, Acadm, Rps6, Prr13, Guca2b, Sumo1, Cdh17, Itgb1, mt-Nd2, Slc35f5, Nckap1, Rps2-ps42, Cd63, Atp5pb,
Epcam, Tpm2, Nfat5, Rpl5, Pgm5, Aqp7, Synm, Pls1, Psma6, Slc25a3, Morf4l2, Cox7a1, Rps29, Guca2a, Klc4, Slc27a2, Pcbp2, Nptn, Apoa1, Rbm3, Hbb-b1, Cnbp, Ggh, Hsd17b11, LOC100363987,
Ccng1, Slc39a8, H19, Rpl18a, Fcgrt, Itga1, H3f3b, Ucp2, Clk1, Serpinb1a, Hnrnph1, Flna, Rpl32, Cox4i1, Tmsb4x, Ubb, mt-Co2, Rpl23, Jkamp, Fam120a, Alpi, Srp19, Des, Slc7a7, Cstb,
Ckmt1, S100a10, Myh11, Ppia, Cald1, Calm2, Tpt1, Pnrc2, Crip1, Ap1s3, Rps4x, U2af2, LOC688090, Zfand6, Apob, Egfr, Scoc, Lta4h, Slc28a2, Gpr15lg, LOC100912446, Serinc3, Serpinb6a, Atp6v0e1, Sidt2,
Ndufa10, Cat, Dab2, Uqcrq, Ppp4r2, Myl6, Atp2b1, Cggbp1, Skil, Tiparp, Rps8, Decr1, Cpeb4, Ppp1cc, Capn2, Ada, Ppm1l, Sypl1, Enpp3, Stx12, Ndrg1, RT1-CE12, Dpt, Mep1a, Ahnak,
Rps14, Luc7l3, Ilk, Parp9, Sec23a, Actg2, Casp1, Ugp2, Dcn, Ube2m, Uqcrb, Csnk2b, Arpc2, Arhgap18, Ccl11, Tcn2, Lgmn, Xpnpep1, Clrn3, Srsf5, Actb, Sparcl1, Rnf128, Cd36, Hnrnpa2b1,
Ctsb, Mtss1, Ddx3x, Eif4a2, Vcl, Ptgr1, Fus, B2m, Ruvbl2, Ywhaq, Cd59b, Gpx3, Cst3, Fbp1, Fn1, Clca4, Hadh, Krcc1, Glb1, Cd164, Lmbrd1, Fth1, Cycs, Cox6c, Lap3,
Cldn3, Iscu, mt-Cytb, Cpe, Scyl2

Down-regulated or lower (370):
Hadhb Cox5b Tkfc Rps27a Ptbp1 Rps16 Atp6v0c Klf5 Txn1 Mbd2 Kdelr1 LOC100360491 Uqcrfs1 Hadha Hmgn1 Ctsh Capns1 Pdia6 C1h19orf33 Gramd2b Mmp14 Gabarap Crlf2 Smim24 Prpf8
Adissp Cds1 Psap Ccndbp1 Rpl7a Sumo3 Gsta4 Sdc4 Hebp1 Elavl1 LOC257642 Napa Bcap31 Ssr4 Ghitm Cox6a1 Rpl38 Ube2v1 Lpcat3 Aldh18a1 Inpp5b Pa2g4 Banf1 Lima1 Gpd1
Slc5a1 Heph Prr15 Eef1d Eef2 Cmpk1 Mapk14 Muc2 Ndufv1 Rpl30 Btg1 Arpc1b Ybx3 Acadl Gpt Rack1 C1qbp Rpl24 Rnf103 Plin3 Nono Ndufa6 Chchd2 Ifit1 Abcd1
Uba52 Kdelr2 Krt19 Slc39a14 Acaa2 Anpep St14 Rpl18 Errfi1 Rpsa Pdcd6 Hmgb1-ps33 Ndufc1 Ndufb10 Pebp1 Mep1b Insig1 Cotl1 Sec24c Bdh1 Afg3l2 Zg16 Rps12 Rps11 Rps18
Ywhah Vasp Rps23 Timm23 Gpx4 RT1-Db1 Mrpl4 Rtraf Dync1h1 Nop10 Fuca1 Col15a1 Pcyt2 Gucd1 Anxa2 Rps3 Rpl13a Pdlim1 Cdx2 Cops4 Numb Me1 Vkorc1 Aprt Oaz1
C1h11orf24 Tubb4b Btf3 Hsp90ab1 Slc39a7 Tsc22d1 Ctdsp1 Hsp90b1 Actg1 Mgst2 Hnrnpl Fbxo34 G6pc1 Abhd17a Srebf1 Mrpl17 Dmbt1 Eif6 Aldoa Ephx2 Ptprf Rpl28 Sod1 Spcs1 Uqcrh
Rpl41 Atp1a1 Ptpmt1 Slc22a5 Tubb5 Actn4 Lamtor2 Cox7a2 Ndufb7 Pomp Ifi27 Serf2 Ctsa Mif Chmp2a Klf4 Mrfap1 mt-Co1 Rpl15 Neurl3 Tufm Psmc2 Psmb7 LOC100362049 Mpp1
Cdh1 LOC290341 Akr7a2 Aph1a Eps8l2 Atp5f1a Gnas Coro1b Vmp1 Pfkl Acox1 Ctss Atp5f1b Ifitm1 Ifi27l2a Calm1 Reg3b App Atp5mc1 Rps27 Rpl6 Tspan8 Rbp2 Tars1 Slc20a1
Tagln2 Atp5f1d Ppa1 Cct3 Pitpna Ndufb6 Uqcr10 Rps15a Eif3g Arf5 Idh1 Trmt112 Tpi1 Aco2 Rpl22 Lyz2 Cxcl16 Tmem176a Cdk2ap2 Pck1 Slc25a10 Cct4 Fcgbp Mcpt1 Prrc2a
Reg3g Fabp5 Zmpste24 Acsl3 Ndufa1 Rps5 Etfb RT1-Da Hint1 Map2k2 Pcna Mrpl55 Ddt Rps19 Sem1 Hspa8 Hnrnpab Sf3b3 Atp5mc2 Efhd2 Capzb Cdkn1c Elob Ptma Cpt1a
Lgals4 Anxa5 Defal1 Acy1 Ndufs6 Plin2 Ncoa4 Ugt1a7c Rps10 Ddost Gpx2 Stard10 Ost4 Fam111a Atp5mk Psma7 Pla2g2a Rps20 Acsl5 Pttg1ip Pclaf Stx4 Ciao2a Surf4 Nudc
Ran Ndufa7 RT1-Bb Micos10 Vapa H2aj Rtn4 Snrpb Dgat2 Macroh2a1 C1qb Nfkbia Defa24 Psmb3 Eif2s3 Ppib mt-Nd3 Rpl4 Muc13 Papss2 Arpc1a Rps17 Atp5po Atp6v0d1 Cd81
Hnrnpf Slc25a42 Rpl29 Eno1 Rps28 Psme1 Tomm7 Cox5a Vps37b Arpc3 Akr7a3 Cd24 Mamdc4 Ndufb9 Pycard Atp5f1e Rpl10 Ocln Clca1 Psmb2 Rps2 Nlrp6 Ifrd2 Uqcrc1 Apoc3
Prdx5 S100a16 Wdr1 Comt Ndufab1 Krt8 Pklr Flnb Grina Hspa5 Dbi LOC100910973 Sdf2l1 Rab5if Rpl12 C1qc Chka Galk1 Rpl37 Sdf4 Lgals3 Degs2 Haus4 LOC100363838 Psenen
Itgb4 Bcl2l15 Tomm5 Gk Ssr2 Fcer1g Caprin1 Pkm Col1a1 Tmem208 Tmem176b Slc44a4 Cldn7 Chchd10 Eef1a1l2 Muc17 Cd74 Vcp Acaa1b Atp1b1

Set: amoxicillin DB01060 rat GSE2354 sample 2676
Study: GSE2354
